tolnaftate-1919
Homo sapiens, Harmonizome dataset CMAP Signatures of Differentially Expressed Genes for Small Molecules

Set type: small molecule perturbation
Association: gene-small molecule associations by differential expression of gene following small molecule perturbation
Measurement: gene expression by microarray

Increased expression (100):
IFITM1 PDK2 NSUN5P1 MCOLN1 MXD4 CHKA HIRIP3 KRI1 FADS1 HOXB13 TRIB2 TSC2 ST3GAL2 CDYL TLR2 FASTK YIPF4 SNRPA1 TBC1D22A NRBP1 MICALL1 TGFBI ACTN1 HIF1AN LOC81691
USF2 CIZ1 LRRC40 LRRC1 ABITRAM PYGB BSCL2 IKZF1 PDK3 GJD2 PALM SRC NUDT2 RNF130 KPTN BMERB1 KLF3 ZMAT5 SLC35D2 IDH3G SFSWAP ENOSF1 CUL5 WDR46 MRPL28
BHLHE40 ARHGAP19 DHX8 FAM20B ACIN1 COPE ADISSP MYLK LSR ATP13A2 TBCD POLDIP3 NOTCH2 POLM SPATA2 TAF4B MDC1 KLF6 DNASE2 SNX17 CEACAM4 MYL9 CLDN15 NFKBIL1 PGRMC2
TTLL4 KLF12 CNPY3 MAP3K20 SLC25A12 ZNF32 CYP1A1 ESRRA VAC14 C1orf116 TEDC2 DDX24 MAGOHB MCCC2 CPT2 WIZ DTWD1 PDE4DIP NFAT5 BCCIP HCFC1R1 ELF1 BMP1 MAP4 ARFRP1

Decreased expression (100):
- CHML (CHM like Rab escort protein)
- PARM1 (prostate androgen-regulated mucin-like protein 1)
- PDCD10 (programmed cell death 10)
- ABTB2 (ankyrin repeat and BTB domain containing 2)
- PYROXD1 (pyridine nucleotide-disulphide oxidoreductase domain 1)
- PPRC1 (PPARG related coactivator 1)
- FBXO5 (F-box protein 5)
- CXCL6 (C-X-C motif chemokine ligand 6)
- TYW2 (tRNA wybutosine-synthesizing protein 2)
- MT1HL1 (metallothionein 1H like 1)
- HDAC9 (histone deacetylase 9)
- TSPAN32 (tetraspanin 32)
- CS (citrate synthase)
- SPAG16 (sperm associated antigen 16)
- IFIT1 (interferon induced protein with tetratricopeptide repeats 1)
- CROCCP2 (CROCC pseudogene 2)
- CCNP (cyclin P)
- EIF2AK3 (eukaryotic translation initiation factor 2 alpha kinase 3)
- UNC13B (unc-13 homolog B)
- LRRC37A2 (leucine rich repeat containing 37 member A2)
- GNAZ (G protein subunit alpha z)
- MMP9 (matrix metallopeptidase 9)
- KAT2A (lysine acetyltransferase 2A)
- MRPL33 (mitochondrial ribosomal protein L33)
- ZNHIT2 (zinc finger HIT-type containing 2)
- FMO4 (flavin containing dimethylaniline monoxygenase 4)
- MBIP (MAP3K12 binding inhibitory protein 1)
- VPS39 (VPS39 subunit of HOPS complex)
- SRBD1 (S1 RNA binding domain 1)
- CCDC68 (coiled-coil domain containing 68)
- FNBP1L (formin binding protein 1 like)
- ZNF211 (zinc finger protein 211)
- XPC (XPC complex subunit, DNA damage recognition and repair factor)
- TRIM5 (tripartite motif containing 5)
- CXCL2 (C-X-C motif chemokine ligand 2)
- CTNNAL1 (catenin alpha like 1)
- DMBT1 (deleted in malignant brain tumors 1)
- BTNL3 (butyrophilin like 3)
- GRPR (gastrin releasing peptide receptor)
- SIPA1 (signal-induced proliferation-associated 1)
- ZKSCAN4 (zinc finger with KRAB and SCAN domains 4)
- ASCC1 (activating signal cointegrator 1 complex subunit 1)
- LRCH3 (leucine rich repeats and calponin homology domain containing 3)
- HACD2 (3-hydroxyacyl-CoA dehydratase 2)
- ANXA2P3 (annexin A2 pseudogene 3)
- GALR3 (galanin receptor 3)
- RPE (ribulose-5-phosphate-3-epimerase)
- MAVS (mitochondrial antiviral signaling protein)
- RESF1 (retroelement silencing factor 1)
- RPS17P5 (ribosomal protein S17 pseudogene 5)
- TSPYL4 (TSPY like 4)
- SLC30A1 (solute carrier family 30 member 1)
- LZTR1 (leucine zipper like post translational regulator 1)
- PALS2 (protein associated with LIN7 2, MAGUK p55 family member)
- GLI3 (GLI family zinc finger 3)
- PCDHGB5 (protocadherin gamma subfamily B, 5)
- CCNT1 (cyclin T1)
- GNG3 (G protein subunit gamma 3)
- TYK2 (tyrosine kinase 2)
- TEAD1 (TEA domain transcription factor 1)
- WWC2 (WW and C2 domain containing 2)
- DUSP11 (dual specificity phosphatase 11)
- FGF4 (fibroblast growth factor 4)
- GPR12 (G protein-coupled receptor 12)
- VASP (vasodilator stimulated phosphoprotein)
- R3HDM2 (R3H domain containing 2)
- CSNK1G3 (casein kinase 1 gamma 3)
- PTPN9 (protein tyrosine phosphatase non-receptor type 9)
- RPL23AP32 (ribosomal protein L23a pseudogene 32)
- PTPN4 (protein tyrosine phosphatase non-receptor type 4)
- NSUN3 (NOP2/Sun RNA methyltransferase 3)
- ZIM2 (zinc finger imprinted 2)
- TOB1 (transducer of ERBB2, 1)
- AKAP12 (A-kinase anchoring protein 12)
- SLC22A4 (solute carrier family 22 member 4)
- WDCP (WD repeat and coiled coil containing)
- CYBC1 (cytochrome b-245 chaperone 1)
- WDR11 (WD repeat domain 11)
- MINDY3 (MINDY lysine 48 deubiquitinase 3)
- GPR27 (G protein-coupled receptor 27)
- ZNF226 (zinc finger protein 226)
- AMOTL2 (angiomotin like 2)
- ACSL4 (acyl-CoA synthetase long chain family member 4)
- PADI1 (peptidyl arginine deiminase 1)
- CLASP1 (cytoplasmic linker associated protein 1)
- ZNF189 (zinc finger protein 189)
- KRT86 (keratin 86)
- KLC2 (kinesin light chain 2)
- GTPBP2 (GTP binding protein 2)
- TOP2B (DNA topoisomerase II beta)
- USP6 (ubiquitin specific peptidase 6)
- TMEM53 (transmembrane protein 53)
- CPOX (coproporphyrinogen oxidase)
- ARHGEF28 (Rho guanine nucleotide exchange factor 28)
- CSGALNACT2 (chondroitin sulfate N-acetylgalactosaminyltransferase 2)
- SPRY1 (sprouty RTK signaling antagonist 1)
- OSBPL11 (oxysterol binding protein like 11)
- FASTKD5 (FASTK mitochondrial RNA regulator 5)
- BAHD1 (bromo adjacent homology domain containing 1)
- NLRX1 (NLR family member X1)
